AA-23-FM46_0.1uM
Homo sapiens, Harmonizome dataset NIBR DRUG-seq U2OS MoA Box Gene Expression Profiles

Dose=0.1uM, Dacinostat, HDAC 1/2/3/6/8/10/11;Histone Deacetylase (HDAC) Inhibitors;Apoptosis Inducers;Antimitotic Drugs targeting HDAC9, HDAC6, HDAC5, HDAC7, HDAC8, HDAC11, HDAC10 (Novartis, 6445533)

Link: https://pubchem.ncbi.nlm.nih.gov/compound/6445533
Set type: drug perturbation
Association: gene-drug perturbation associations by differential expression of gene following drug perturbation
Measurement: gene expression by RNA-seq

Increased expression (640):
CYP4F2, MT2A, MT1E, MT1X, IRGM, MMP10, ISG15, TIMP1, TMPRSS9, CLU, SLC25A21, STMN4, CYP4F3, RPS5, JPT1, NR1H4, CCN2, CCL20, NEFH, RPS18, RPL3L, PRDX1, RPL28, ATP6V0B, RPL18,
EEF1D, HBA2, GAST, RPS10, CSF3, RPL19, BLVRB, RPL11, POLR2L, COX6A1, RPL23, DHRS2, GSTP1, RPL35, RPL8, ELOB, CPA4, RRM2, FTCD, DNAI1, MRPL13, CTSB, DNAJB1, ATP1B2, EGR4,
PLIN5, VGF, ATP5MC3, RPL38, MT3, NOSIP, MRPL41, HBA1, RPL18A, PLK5, MICA, TMEM205, RPS19, GPX4, HSPA1A, GBP5, EGFL7, RPL36, UBL5, UPP1, SERPINE1, BOLA2B, MAP2K3, MSRB1, ARC,
CITED2, TNFSF9, ARL14, UBA52, CRTAC1, RIIAD1, OAZ1, PIKFYVE, FAU, TPT1, DYNLL2, SMPD3, SREBF1, PRR20G, CHGA, CARHSP1, TUBB2A, PHLDA2, ZNHIT1, SDC4, GOLGA7B, ELF3, RPL10A, MYL12A, PMEL,
NANS, MAPT, COX4I1, C11orf86, TUBA1A, FLNC, IER3, SNRPD2, CIAO2B, ASMTL, TCN2, ZNRD2, HPCAL1, KCNK9, AVPI1, AREG, NAA38, APRT, TXNDC17, PLK3, SF3B5, FAM89B, OSER1, ATG101, SRXN1,
MT1H, TUSC2, RHOB, RPL37, PIM3, DNAH3, IFI30, IFT22, PSMG3, MAP1LC3B, SQSTM1, SYN1, RPS4X, AQP3, SYT5, DBI, NDUFB10, DUSP12, SELENOM, CTAG1A, SLC2A3, PARP16, HOXA5, PPP3CA, PTGES,
RPS3, ARRDC4, CHST8, NPPC, GNB1L, MKNK2, RPL7A, PSMA5, RNF181, RNASEH2A, MTSS1, ARL4D, TACC1, ATP5MG, LRWD1, PCMT1, EIF4A3, ATG4B, CKMT1B, KLC3, DISP3, TMEM198, TXNIP, TUBB2B, SBSN,
RNASE7, CRYM, TMC8, PLIN3, RPS9, NGFR, RPS16, UFD1, ACOT1, TAF4B, BCAS4, SYP, TENT5B, RPS13, EHD1, CYTH4, MT1G, MAP1LC3B2, RPLP2, CRISPLD2, TUBA4A, RNF138, EZR, SERTAD1, COL26A1,
HSP90AA1, THEM6, FBL, UBB, RPS24, GDE1, BAIAP2, ARID5A, DCXR, TUBB4B, UNCX, ROPN1L, PCSK1N, GH1, STC1, RPS8, SNAI1, ANTKMT, EIF3L, COX5B, DRC9, FXYD7, CCDC85B, RPS28, LOC112694756,
SLC38A1, NDUFA2, COPE, ELOF1, C11orf96, TTC9B, CGREF1, CKB, PPP1R1A, RAB3A, SOWAHC, CRK, TENT5C, FOS, ACOT2, SNN, CALN1, IER2, RPL9, NDUFB9, PSMB4, SNRNP25, SNAP29, POLR3H, ID4,
PPP1R3C, SLPI, CDC37, GABRD, PNPLA2, ATP6V0D1, RDH12, PFDN5, RHOF, PCID2, DAGLB, HAP1, RPS25, GABARAPL2, RPS15, CALY, RPL36AL, MDH2, CKS2, ACOT7, MRPL55, ACTG1, B4GALT5, RSL24D1, ATP5F1D,
HLA-DMA, CYP1A1, RNF114, TMEM256, SLC18A3, SSR4, SOD2, RPL29, MT1F, EFNA3, HES7, RPL26, HDAC3, ETV5, C19orf81, CYP2U1, ETV7, HLA-G, RRAD, YWHAB, RPS21, RIMKLA, NCAM1, NXF1, ASB6,
UQCRH, DEF8, HRH3, C22orf23, REEP6, SSBP3, NEDD4L, PI3, OASL, PLA2G15, SGK1, GPS1, NR4A1, GTF2B, PMM1, LYPD3, B3GNT2, PTPN1, ID2, LCMT1, ETFB, AAMDC, MAX, COX5A, TNFRSF9,
DAD1, RAB24, PPP1R35, FXYD1, SDF2L1, HEXIM1, FRG2, HS3ST6, ABCA7, SLC35H1, CDPF1, EIF3K, PEX16, GADD45B, RHBDD2, NATD1, CREB3L4, PSME2, NR4A3, PGM2L1, HES6, TMEM41B, SNAI3, CEBPB, PPY,
RAB5IF, CIB1, TMEM145, RNF24, PRADC1, SIRT4, CD59, LDHD, SWI5, NDUFV1, ALAD, ZFP36, SUPT5H, RPL27, EHBP1L1, ZSWIM5, PTRH2, PSMB1, MRPL10, SYNGR2, VMP1, CDC6, RFPL4AL1, TCERG1L, KHK,
GRN, SPPL2A, DNAAF2, RPL13A, TBCC, SCG2, EMC9, KLHL21, MIDN, BCL10, DPM1, PTH2, FRMD8, PRKCG, POP7, FCHO1, DUSP5, PSME1, RBBP6, RSPH1, SUN1, METTL23, SLC45A1, SLC17A7, KCNQ2,
A1BG, S100A9, HMOX2, VKORC1, NIT1, SLC25A25, TAOK3, DRAP1, IL11, ADM, MAPK8IP2, BIRC3, LMCD1, AFMID, RPL31, PPM1J, CBX4, JMJD6, TIPARP, PPM1E, CSRNP1, SEPTIN4, GCAT, AAK1, METRNL,
GPS2, TMEM120A, GM2A, UBXN1, WDR54, ABCB1, DUSP2, NQO2, CHST12, CD63, PLAUR, CXADR, RRAGA, ATG4A, ZNF669, GCNT2, KLHL15, KIF19, NDUFB6, STAT3, EIF4EBP2, SPTAN1, CLBA1, IER5, CISD1,
TOMM20, MAFF, SAPCD2, CBR1, FAM43A, VASN, PRKAR2A, LHX3, TIMP2, EMD, NEBL, SS18L2, ZCCHC17, CYSRT1, KIF13B, ACAP1, NKD2, ATP5PD, ZDHHC11B, DSTN, MEIG1, TFIP11, SLC38A2, IGSF8, RPS27,
PLCD1, SAR1A, FOSB, DDIT3, ATP5PF, POLR2B, CNOT6, TPRN, RGS16, POLR2H, BIK, GRHL1, MCAT, SERF2, TRMT112, PUSL1, C2CD2L, RGS2, POMGNT2, WDR47, LGALS7B, SLC38A3, RPS17, MPC2, BMP2,
SCN4A, RTN2, PIGH, ABHD3, POLD4, STXBP5L, ADRB2, GCH1, ATG2A, NDRG1, SNCB, ATP5PO, HBEGF, TBC1D32, MAFK, ORMDL2, GRTP1, TMEM177, ACAA1, INKA1, NFKBIE, SCARA5, GLRX5, EIF4A2, PIGA,
TPPP, TUFT1, ZMAT4, NEFL, LSMEM1, COL5A3, SLC39A3, LGALS3, C3orf52, FSTL4, ZFP90, FAM229B, BAMBI, MTRES1, NFKBIZ, ING1, OXLD1, MANF, RPS2, RPS26, RPL27A, SIGIRR, DNAAF3, KLF2, BORCS5,
ZNF225, GRB2, TRIB1, ZSWIM7, SLC25A4, ABAT, SCPEP1, MGST3, RPA3, ARHGAP9, MYADM, JMJD4, FOXO1, EPHB3, YPEL4, GPANK1, PLEKHH2, HPCAL4, AKIRIN1, SLC41A2, PPFIA1, SARAF, DLEC1, MRPL36, IL32,
TM2D2, CKMT1A, CEP131, ARFGAP1, KHDC1L, IRAK2, ATF3, CDKN2D, ZKSCAN5, XAGE1A, CLCN2, TSEN54, GSTM3, LMTK2, MAST4, CHST2, EIF5B, CDIPT, LDLR, SLC2A4, TTPAL, TMEM86A, MCL1, SH3GL2, PARD6B,
TMEM184B, AKAP13, SERPINB1, BIRC2, KCTD11, KIAA0513, KIN, NUDT6, SAT2, DHDH, LPCAT3, CEP85L, SPSB2, TMEM70, FRG2C, NMNAT2, KATNB1, FGFR1, HMGCS1, ROGDI, SMIM29, TMEM52, PSMB9, PI4K2A, ERRFI1,
UBE2QL1, YTHDF1, SCO2, CASZ1, TGFB1, RNASEH2C, C2orf69, LSR, ANO9, TBC1D7, SHOC2, MAP3K14, HLA-E, SPAG4, RPL15

Decreased expression (1373):
SERPINH1, NNMT, TRIP6, HDGF, AP1M2, LSM7, HSPB1, KRT81, CLPTM1L, TUBB, TUBA1B, CENPM, MFAP2, TYMS, KCNN4, NCSTN, AXL, MMP24, TXNRD2, PDLIM1, GSDMD, KRT75, TPM1, EDN2, TMSB4X,
PCLO, RAB15, COMT, CRYAB, LOXL1, RAB34, GPC1, TAGLN, UBE2C, MICALL1, BIRC5, SHISA5, TRPM2, KCTD15, YDJC, NDUFAF8, TMEM109, MDK, SDC1, FHL2, GNAS, CHD3, NUPR1, PSMB5, IRAK1,
UBTF, S100A2, PHF19, EMP3, CAPNS1, CMTM3, KEAP1, KRT80, COMMD4, PHLDA3, FSTL1, C1orf198, MBOAT7, HDAC7, IFITM3, COX8A, TAGLN2, RBP1, CKAP4, ADI1, SCARA3, EEF1A2, RBM3, NF2, EIF5AL1,
TFDP1, PPP4C, SRMS, CDK4, SYNPO, PFN1, PDLIM2, TGFB1I1, MOV10, CHRAC1, LRRC41, LOXL4, SMARCB1, TPM2, PMF1-BGLAP, HOMER3, CD151, UBE2Z, SCD, PRPF8, PLEKHJ1, SUMO2, IFRD2, GNB1, PLXNB2,
CCNB2, CRTAP, PCBD1, MAGED1, TRIM58, NEK6, BEX3, BCAR1, ADAM9, IL18, USP5, APEX1, HRNR, S100A10, EIF6, CCT7, CCDC80, MTLN, TLN1, PYCR1, PEF1, MMP14, UNC13D, PHLDB1, TNRC18,
SMG9, RPN1, TNNT2, STMN1, TIMCC, FADS2, PSMB6, SNRPB, ARMC6, SPARC, LARP6, ANP32B, RNASEH1, SNX17, PHPT1, C12orf57, CCDC102A, CSDE1, DTYMK, PTPRA, DNPH1, CTSC, ANXA10, TLE5, MISP,
PSMC3, PPP2R1A, CAMK1, TRIM16, NDST1, CAVIN1, HMGB2, TIMM17B, SHMT2, SRI, CDCA3, MAGED2, NME4, TRPC4AP, CUEDC1, RAN, FZD2, MYL2, ARPC1B, MEPCE, ZC3H7B, NSD2, XRCC6, CCDC9B, AIFM2,
CCND1, RCC1L, ZYX, EVA1A, PNMA6A, MAPK12, NDUFA9, EPS8L2, NT5C, TXNDC5, FLII, TAPBP, SZRD1, ATN1, HNRNPD, BABAM1, SYDE1, IPO4, SNRPA, B4GALT2, TSPAN4, RNASE12, ECI1, TBC1D22A, AP2M1,
ERG28, BCAT1, IMPDH1, RNPEP, NCF2, ARFGAP2, RANBP1, LTBR, ABHD4, TOMM22, C1orf53, PARVA, HSPBP1, MYBL2, RAD23A, HCFC1, BRK1, HNRNPUL1, HAPLN1, NELFCD, BAX, COL1A1, DMKN, PACSIN3, KCNJ3,
PDGFC, MTHFD1, STK25, KRT8, LAMA5, FIS1, MYO1E, LIF, MTA3, VIM, SCRN1, JTB, GNG5, RPLP0, THY1, STRA6, MRPL30, ZCCHC3, TUBA1C, CC2D2A, APOBEC3C, RPS27L, IFNGR2, MRC2, RCN1,
RHNO1, CSE1L, DYNLRB1, ARF5, INPPL1, ASPSCR1, DNAJC8, VPS72, WDR18, EIF2AK2, WNT6, MED16, REPIN1, SUV39H1, HDLBP, TNNT1, MYL6, CKS1B, MPDU1, COL16A1, WDR6, SLC12A7, ANXA3, PPM1F, TNIP1,
SEM1, CSDC2, SGCB, CHCHD5, SEPHS1, DNAJC5, SYTL1, ANO2, OLFML3, MAF1, DOK7, TOP2A, ARHGEF40, PTOV1, SNRPC, CAPN2, SSH3, CCT3, TRABD, VPS35L, TRIM28, DMAC2, AMIGO2, JADE1, SPATS2L,
HNRNPC, CPNE2, CST3, ILF3, ADAR, HNRNPA2B1, BOK, MCM7, STOML2, TEF, C22orf39, PCOLCE, NCAPH2, FRMD6, MZT2A, PTBP1, DBN1, SEC61A1, PPP1R14B, LAMTOR1, NUCKS1, ECH1, MRPS18B, ZNF609, SIRPA,
SPEG, ZNF428, RAB32, SDF4, DDB2, HSP90AB1, ADGRB1, PGAM5, SELENON, KIF2C, SHC1, PARP12, TUBB6, TAF6, FASN, IFITM2, GPX1, FTL, MGAT4B, DAZAP1, CCNI, LRFN4, ITGB5, LZTS2, RIPOR1,
TMEM238, TMED1, PCBP4, BCL2L1, ZFPL1, YAP1, ENO1, MLLT6, EIF2AK4, MRPS21, URGCP-MRPS24, C8orf82, DCTD, DNAJC9, CENPA, RHOBTB3, MED24, TMEM97, ADGRG1, CCND2, MCM5, PARP2, DERL1, PIGT, PDAP1,
TP53, GPC4, CTDNEP1, NCS1, PTMA, USP22, ARL2, BID, MRPS7, CMBL, FST, NHP2, TIMM13, PRRC2B, PEX19, SLC35A4, NAT14, MYH9, DHRS4L2, KRT18, ADGRE5, MKS1, MYDGF, MAP3K6, SH3GLB1,
TRAF7, DNLZ, TACC3, SDK1, RPL22L1, KCNMA1, PHETA2, POLR2E, SDC2, TCP11L1, MCM3, TNNI3, PCSK7, FUCA2, AEBP1, MTFP1, TMEM9, ANAPC16, COL4A2, WDR13, RBX1, TLCD3A, NPPB, RUNX2, MAGED4B,
SAFB, NPM1, FOXM1, FAM20C, QPRT, FAAP20, DLGAP5, SERPINB6, TBKBP1, CCDC167, CNDP2, SLC43A3, MAPKAP1, BUB1B, PKMYT1, CSNK1D, FKBP4, HNRNPK, ADD1, GABARAP, ERBB2, DYSF, RUVBL1, NCOR2, TP53I3,
SLC75A1, CUEDC2, HCFC1R1, RAB1B, COMMD7, MAP2K2, PTRHD1, KDELR1, UNKL, HIRIP3, SMYD2, PEX14, RBM10, MAPKAPK2, PPP1R13L, C19orf33, SNX5, RAB8A, JDP2, SSRP1, CUX1, SYTL3, MSANTD3, PPP1CA, PLK1,
MED22, ACOD1, FAM111A, TSEN15, MARCKSL1, ZNF358, UBE2L3, ELFN2, RAD9A, PRC1, NPRL3, URM1, SLC39A13, GPC6, SLC25A26, UCP2, ESPL1, SPINDOC, AURKA, ANXA1, HSPA8, UQCR10, PEA15, NPLOC4, KAT5,
HNRNPAB, VEGFB, ZNF592, HIGD2A, PGRMC2, KPNB1, PHGDH, PTGES2, CDT1, PIEZO1, CDCA5, PLK2, ARID1A, MANBAL, YBX1, SENP1, DPEP3, CKAP2L, MTCH1, RASL10B, HACL2, RRP36, USF2, MCRS1, NDUFS5,
TMEM132A, PHF5A, TPGS2, THOP1, BACE2, RFLNB, SEPTIN9, ABHD14A-ACY1, DDX56, FUS, NT5C3B, MSI2, METTL3, MRPL12, CSK, PRMT2, CASP4, SLC2A4RG, MKI67, NOL3, AAAS, AGTRAP, SOX12, ST20-MTHFS, AHSA1,
DDX54, RGS12, MYL9, ITM2C, PRNP, TMEM222, MZT2B, HDDC2, PSORS1C1, S100A3, NT5DC2, SUPT16H, SP3, NONO, ZDHHC8, HOXC11, PCBP2, TNFRSF1A, SFPQ, SMAGP, CHST3, CTDSPL, CCNB1, TMEM45A, YWHAE,
KLC4, ACTR1A, MLST8, ITGA3, LMNB2, AURKAIP1, PLP2, CAV1, TBC1D5, F12, TARBP2, EFEMP2, PSMD8, SLC7A11, TP53I11, NFYC, GLS2, RIN3, EIF4G2, SUGCT, ATP5MF, VCP, ZBED1, ITPA, PFKL,
ZNF580, ZNF219, SACK1H, DHRS4, MXRA8, PSMB8, DEK, PDLIM7, MAP7D1, MVP, SET, RAPGEF1, CUL7, KIF20A, PLAC8, CLPP, MAB21L4, PRPF31, PIGBOS1, NDUFC1, CDKAL1, PIDD1, VOPP1, TNS1, MGRN1,
ATP5MC1, FAM219B, WTIP, FIBCD1, ANXA2, PGAM4, TRIM56, YWHAQ, AKT2, SIX5, DPYSL3, CACNB3, UQCC2, PDIA6, IKBKG, TMEM200C, MTHFD2, TUSC1, ELAVL1, GPNMB, NINJ1, ZNF444, FXYD5, PLOD3, COPS6,
PCBD2, GPX8, PRPF19, LIMK2, VPS4A, TBCD, POLR1B, KIFC3, PTPN18, SLC29A1, DPP3, TSPO, PPIE, HINT1, C6orf15, TMEM39B, ANKRD52, BIN1, PIGW, NDUFS4, LDLRAP1, SNAPC5, MEX3A, FXN, AIMP1,
SPECC1L, UQCC3, DHX30, ZNF76, POLD2, DTX3, GTPBP6, CALR, SPATA20, LTBP3, TMEM214, HSPB8, CNPY3, ARHGAP1, FBLIM1, MRAS, PRAF2, ANXA6, LASP1, TMEM271, EHD2, JPT2, SLC39A1, CTBP1, CALB2,
GTF3C6, GALE, RBFOX2, PGM1, RAB43, C1orf216, CCDC50, AP4M1, SNRPN, MRPL49, COA6, TRRAP, IRS1, TGFBI, CNN3, SMARCD1, PCBP1, DHRS11, TRIR, AURKB, PLPP2, RNPEPL1, VPS28, SORBS3, G6PC3,
ASXL1, KLHDC3, MELTF, MAZ, UCK2, CCDC12, FKBP3, DUS3L, MAGEA4, NME3, CDC123, DCTN2, IL31RA, EMC10, JRK, PAICS, GSTM4, SDR39U1, ENOSF1, LAMTOR4, DAXX, GPR176, MTHFD1L, MOGS, RNF103-CHMP3,
RECQL5, TPGS1, TREX1, ATRAID, PHF10, HAX1, FEN1, HSPG2, POLR2C, FAH, COPZ1, LRIG3, P3H4, SPACA6, MCM4, PCNX4, UBAP2L, AK5, WNT5B, DDOST, SSR2, POLA2, GPATCH4, CLMB, MELK,
TSR2, FGD1, ETF1, HR, NEDD8, BCL7C, TSPAN6, TGFB2, LGALS3BP, TBC1D9B, NOTCH3, PES1, POLDIP3, ACTR3, PATZ1, NQO1, FOXF2, PRRX2, ACTN1, NLRX1, ADAMTS12, NACC2, RBMX, CALM2, AP1S1,
PLEKHG4, USP24, BCAT2, KLK6, UBE2R2, SH3KBP1, KCNIP3, FAM120A, QTGAL, PAPSS2, MARVELD1, LDHB, DENR, UFC1, ABHD16A, COMMD1, PSPC1, CIRBP, TROAP, WDR46, SCHIP1, MAGEA3, NDUFS6, STRN4, KNSTRN,
ARHGEF25, INTS14, NAP1L4, LYPD1, ARLN, DDX60L, ARFRP1, RHBDD3, GTSE1, MAP4, TLR4, PCLAF, NUP62, MGMT, WLS, PCK2, BLOC1S6, MGST1, MED10, LMNB1, VPS51, ORAI2, FCGRT, CUL4A, UBE2D3,
TAX1BP3, RABL6, MSL1, TXNRD3, HNRNPA3, GNL3L, DHX37, TJP1, SYNGR1, MOB1A, CCT5, MAP4K4, PTAR1, TIMM44, MRPL9, KIF22, TUBGCP3, FXYD6-FXYD2, RNF7, POLD1, PDXK, TMEM101, NAE1, CAPZA1, BAG6,
NUDT1, B4GALNT1, RNF220, STEAP3, GLI3, HDGFL3, JADE2, CYTL1, HNRNPDL, NOB1, NRIP1, DCPS, PKN1, RMND5B, PON2, RBM8A, PRR5L, DAB2, SMIM44, IDH3B, CS, ADCY8, MED28, FRMD5, EPDR1,
SNRPE, C1RL, MAP3K20, PRKDC, CLIC1, FOXP1, EGLN2, DPF2, LRP10, SF3B3, CLN6, FAM50A, NTM, ACKR3, KIF23, TRIOBP, TAFA5, PTCD1, MRPL40, POLE3, UTP20, CTF1, RAI14, ZBTB17, SUN3,
STMP1, MRPS16, INO80E, NUDT15, SDHAF2, MYL6B, RAB27A, BUD31, HMGN4, PDPN, SRSF3, DNAJB12, MAP3K12, FANCD2, HNRNPU, P2RX4, NCKIPSD, ACSF3, F2R, SAP30BP, ARHGEF10L, UBE2E1, KATNAL1, TMEM258, DDX6,
NUTF2, GSTZ1, WWC1, PTPRF, HRCT1, NIP7, SKA1, UBA5, PKN3, SDC3, KLHL5, TBC1D1, ARHGEF1, ATP5F1E, BNC2, TRIM47, CENPF, NREP, CDKN2C, ANLN, CDH4, GAR1, DMAC1, OCIAD2, TRIB3,
NDUFS3, LINC02762, CAPZB, LRP12, LANCL2, ALDH3B1, FLNA, FAM171A1, CDK16, GNB5, WNT5A, QKI, TRIM5, HPS1, ADAM19, CTXN1, SMOX, U2AF2, CFL2, CHST14, TK2, CISD3, SCMH1, ITGB4, EMC1,
C1D, ZDHHC12, MAGED4, CNPPD1, RBM14-RBM4, FJX1, MICOS10, HOXC6, PNKP, LZTS3, CTSZ, PSPH, SRPX, SPG21, GP6, GLYCTK, CENPV, CWF19L1, MGME1, TMEM147, TAF15, XRCC5, ANP32A, FBXO7, MRTO4,
PIAS3, HEXA, MTG1, BAIAP2L1, QTRT1, TUBG1, CES2, CLSTN1, WDR1, MID1IP1, VDAC1, BAG2, CUTA, EXOSC5, FLOT2, ID3, TRIO, DDTL, PSMA4, TGM1, CHURC1-FNTB, FGF1, MMP2, CCNJL, IKBKE,
ANKS3, C8orf33, AP1G2, DGKA, MVB12B, TOMM40, SLC5A6, THBS1, ZNF404, NSD1, RUSC1, PSAT1, SAMD11, MFAP5, CENPN, PHB2, LTAP1, WDR5, DDX51, DNAJA1, CREBBP, APH1A, ATP5MC2, TPX2, MRPS2,
HMGB1, ADNP, PRR11, CTPS1, GFER, CHD6, GAS6, NUAK1, MAPK1IP1L, ABL1, DNMT1, SMG5, FOXD1, ABCB9, NADK, BMP4, ZNF655, SYNJ2BP-COX16, CHMP4B, SNX12, EDARADD, VPS52, CBX5, ANAPC5, XPO1,
NVL, PTPMT1, HSPE1, PTP4A3, SERTAD4, MYRF, DDX17, CNN2, DNAJB2, CNNM3, DEDD, NAGLU, NRBP1, BMPR2, RARG, DAAM2, NDUFA10, LARP1, APP, AP1M1, COL4A1, COPZ2, AVEN, MRPL19, CENPB,
MTHFD2L, OPLAH, ZNF316, DHRSX, TSKU, FOXS1, MRPS11, PPP1R8, APOL1, STARD3NL, RPS6KA4, PDE4A, MAP3K7CL, ARPC4-TTLL3, PRRC2A, DDX41, MAGEA1, MTMR2, GABPB1, SRP9, NAP1L1, MDFIC, KCTD14, MANEAL, ASPM,
WSB2, STARD8, KXD1, POLDIP2, GANAB, SLMAP, HMBS, TWF2, GRWD1, TAF9B, ANAPC7, MRM1, PDCD7, ZNF32, PPP1R11, PRR14, SH3GL1, ALDH1L1, NFIB, CALD1, LIMS2, UBE2E3, LSM4, MZF1, MRPL24,
OTUB1, LAPTM4B, NDC80, CDC25A, GALNT14, ANXA8L1, MED6, TOR1A, BABAM2, MORF4L1, EZHIP, UBAC1, ELOVL6, RNASE3, RANGAP1, CMPK1, GSTK1, NIBAN2, PSMC5, BCKDHA, AKT1, SLC25A10, PPP1R9B, RPL30, CDC16,
CDC42EP1, BMP5, RPUSD3, GLMP, SREBF2, SCAMP3, ANKRD2, ERAL1, FES, OPA3, UBE2J1, TNFRSF14, PCIF1, AOX1, BTN2A1, TMED10, NIPSNAP1, LAS1L, KIF18B, YWHAZ, RANBP3, UXT, DPP7, DNMBP, RCAN2,
ARHGDIA, EMG1, SMIM7, TIMMDC1, ZNF280D, SAMD1, PARP14, THOC6, TGFBR3L, S100A11, CD276, CCNA2, ANXA11, TACR1, POMZP3, SEMA4C, MGAT5B, TOMM34, ST3GAL4, SPAG7, E2F4, STAU2, TEX261, RASSF7, SFXN1,
LRRN1, PTBP3, MAGI1, CTSL, CCL26, TPM4, LPCAT4, AMOTL1, HTRA3, SETDB1, SLC4A2, TBCB, TNS2, SLC25A3, ESYT1, FCF1, PDCD2, VSTM1, CPNE1, ZMYM3, DYRK4, RCE1, SUMF2, WDR90, TCF7L1,
NIPSNAP3A, PPM1M, RCC2, ATXN7L2, DNPEP, CXXC5, CYB5R3, UNK, PFN2, KIF4A, FANCA, NR2F6, LBX2, SRD5A1, DPY19L1, PDIA4, DCTN1, LSMEM2, ISY1-RAB43, MINDY4, EPC1, HOXB3, RCC1, UPF1, POGK,
RIPOR2, NPDC1, TRMU, PLAC9, CSTF2, PRAME, GSTO2, NUCB1, HM13, PLEKHG3, RNPS1, SEMA6B, KRT7, APOLD1, LMAN2, HNRNPA0, DLGAP1, GCC1, CPEB1, DPM2, PXDN, TAF9, TCF25, WDR62, ARF3,
TSPAN31, TTYH3, TMEM98, PPDPF, CCT2, DOC2A, NUDT8, RBBP8, P3H3, EWSR1, CLUH, TOR3A, AKIP1, DMTN, TXN2, C1QTNF6, TOE1, TRABD2B, NR1H2, POTEF, DCAF15, CDCA4, FPGS, RBM42, PRTFDC1,
CFLAR, ARPP19, MLF2, MAT2B, CA12, MAN2A1, NME1-NME2, ANAPC15, CIB2, KPNA2, APEX2, JPH3, ATP5PB, HJURP, UNC50, EED, GTF2IRD2B, POFUT1, MUC1, DUS1L, BMP1, UQCC1, SNRPA1
